Organism: Homo sapiens
Source: Harmonizome dataset NIBR DRUG-seq U2OS MoA Box Gene Expression Profiles
Set type: drug perturbation
Association: gene-drug perturbation associations by differential expression of gene following drug perturbation
Measurement: gene expression by RNA-seq

Increased expression (4):
- PPDPF (pancreatic progenitor cell differentiation and proliferation factor)
- TNNT1 (troponin T1, slow skeletal type)
- RHOG (ras homolog family member G)
- BUD31 (BUD31 spliceosome associated protein)

Set: AB-33-VM36_10uM
Dose=10uM, Mizoribine, Immunosuppressive targeting ATIC, IMPDH1, IMPDH2, GMPS (Novartis, 104762)
Link: https://pubchem.ncbi.nlm.nih.gov/compound/104762
